CPC012 VCAP 6H-t5212475-10.0
Homo sapiens, Enrichr library LINCS L1000 Chem Pert

Set type: genes differentially expressed after treatment with a drug or compound
Resource: https://clue.io/

Up-regulated or higher (74):
- SMC1A (structural maintenance of chromosomes 1A)
- ADH5 (alcohol dehydrogenase 5 (class III), chi polypeptide)
- HSP90B1 (heat shock protein 90 beta family member 1)
- ERLIN1 (ER lipid raft associated 1)
- BATF (basic leucine zipper ATF-like transcription factor)
- CHMP6 (charged multivesicular body protein 6)
- OR10H2 (olfactory receptor family 10 subfamily H member 2)
- ZPBP (zona pellucida binding protein)
- CETN1 (centrin 1)
- CCL25 (C-C motif chemokine ligand 25)
- TCP10L3 (t-complex 10 like 3 (pseudogene))
- HOMER2 (homer scaffold protein 2)
- SORBS3 (sorbin and SH3 domain containing 3)
- POU5F1P4 (POU class 5 homeobox 1 pseudogene 4)
- HNF4G (hepatocyte nuclear factor 4 gamma)
- HFE (homeostatic iron regulator)
- CIZ1 (CDKN1A interacting zinc finger protein 1)
- TMEM267 (transmembrane protein 267)
- ESR1 (estrogen receptor 1)
- GNB5 (G protein subunit beta 5)
- BRCA2 (BRCA2 DNA repair associated)
- GPR107 (G protein-coupled receptor 107)
- HSPH1 (heat shock protein family H (Hsp110) member 1)
- PRCP (prolylcarboxypeptidase)
- DTL (denticleless E3 ubiquitin protein ligase adapter)
- CYLD (CYLD lysine 63 deubiquitinase)
- CLTA (clathrin light chain A)
- DPM2 (dolichyl-phosphate mannosyltransferase subunit 2, regulatory)
- CLEC16A (C-type lectin domain containing 16A)
- C11orf71 (chromosome 11 open reading frame 71)
- ARHGAP28 (Rho GTPase activating protein 28)
- AMT (aminomethyltransferase)
- CENPC (centromere protein C)
- CFH (complement factor H)
- CCR9 (C-C motif chemokine receptor 9)
- LOXL1 (lysyl oxidase like 1)
- SYNGR3 (synaptogyrin 3)
- DDX18 (DEAD-box helicase 18)
- NOTCH1 (notch receptor 1)
- CDHR1 (cadherin related family member 1)
- APOC4 (apolipoprotein C4)
- CCDC59 (coiled-coil domain containing 59)
- APOE (apolipoprotein E)
- REG1CP (regenerating family member 1 gamma, pseudogene)
- DBH (dopamine beta-hydroxylase)
- BSPRY (B-box and SPRY domain containing)
- GRN (granulin precursor)
- AASS (aminoadipate-semialdehyde synthase)
- FOXC2 (forkhead box C2)
- AK2 (adenylate kinase 2)
- EPOR (erythropoietin receptor)
- CALM3 (calmodulin 3)
- EML3 (EMAP like 3)
- ITPR1 (inositol 1,4,5-trisphosphate receptor type 1)
- ICOS (inducible T cell costimulator)
- DUSP5 (dual specificity phosphatase 5)
- RBM15B (RNA binding motif protein 15B)
- AMZ2 (archaelysin family metallopeptidase 2)
- PTK2B (protein tyrosine kinase 2 beta)
- ADCYAP1 (adenylate cyclase activating polypeptide 1)
- C6orf47 (chromosome 6 open reading frame 47)
- PHGDH (phosphoglycerate dehydrogenase)
- CA12 (carbonic anhydrase 12)
- KLHL21 (kelch like family member 21)
- GP2 (glycoprotein 2)
- GLO1 (glyoxalase I)
- LAP3 (leucine aminopeptidase 3)
- CLN3 (CLN3 lysosomal/endosomal transmembrane protein, battenin)
- MELK (maternal embryonic leucine zipper kinase)
- CHRDL1 (chordin like 1)
- HDGFL3 (HDGF like 3)
- C1QA (complement C1q A chain)
- ABL1 (ABL proto-oncogene 1, non-receptor tyrosine kinase)
- C2orf42 (chromosome 2 open reading frame 42)

Down-regulated or lower (25):
AASDHPPT, ACOX1, AKT1, ALDOA, ASF1B, ASMT, BAD, BAHCC1, C2CD2, CCDC144A, CCL17, CLEC1B, CNOT4, COPB2, CUL5, GFPT1, GMDS, HBS1L, KLK13, LPCAT4, NPEPL1, PLS1, PMS2P5, PPP1R13L, SMNDC1
